# CPC015 MCF7 24H-penfluridol-10.0

Organism: Homo sapiens
Source: Enrichr library LINCS L1000 Chem Pert
Set type: genes differentially expressed after treatment with a drug or compound
Resource: https://clue.io/

Up-regulated or higher (118):
AASS, ABCA5, ABCA6, ADAMTS7, ADCY2, ADCYAP1, ADH5, AKR1C2, AMACR, APEH, ARHGAP19, ARHGAP22, ASRGL1, ATP11B, BATF, BBLN, BCL10, BET1, BHLHE40, C2CD5, C5, CA14, CA4, CACNA2D2, CACYBP,
CALU, CAV2, CAV3, CBFA2T2, CBLL1, CBX3, CCDC144A, CCL25, CD40, CDC40, CDHR1, CDKN2D, CEP68, CEP72, CEP76, CFH, CFLAR, CFP, CLIP1, CLU, COLGALT2, CORIN, CPD, CRISP1, CYLD,
CYP2J2, DCAF10, DCK, DENND5B, DIO3, DLGAP4, DNMT3L, DSG2, ENSA, ENTPD1, EPN2, ESR1, ETV2, FBXL12, FDFT1, FGF21, FOXE1, FOXF1, FSCN1, GAPDH, GCFC2, GDI2, GREM2, GRID2, GRM7,
HBEGF, HDAC5, HNF4G, HNRNPH2, HSD17B11, JPT2, KDM4B, LMO4, LOX, MAIP1, MAU2, MIA2, NABP1, NAXD, OTOF, PAX4, PDLIM1, PKP3, PLCE1, PLEC, PLS1, PNP, PRKAG2, PROS1, PTK2B,
PTPN21, RASGRF1, RPA2, SDHAF3, SLC25A13, SLC27A3, SMC1A, SNCA, STK10, TBC1D1, TIMM8A, TRAPPC3, TRIM2, UBQLN2, USP14, VWA7, ZC3H7B, ZWINT

Down-regulated or lower (49):
ANXA3, SACK1E, BLK, ALAD, GPX7, ADGRE3, FERMT2, CXCR3, BABAM2, CLIC4, FOLH1, GUCY1A2, ZNF451, FLAD1, ISL1, CDC14A, ATP9A, IKBKE, ARL1, RALA, AMD1, DCAKD, STAT5B, NOP14-AS1, DBN1,
GML, LSR, ADRB2, TGFBR2, CREBBP, CDC16, ACOX1, CAPNS1, GNPAT, CNOT4, PTPRC, GAS7, APP, ADCY1, GFI1B, FXYD3, EED, ACSBG1, CCDC33, HDAC2, GTF2E2, PIN1, PTMA, EIF4EBP1
